K562 RAMELTEON 10UM 24H
Homo sapiens, Enrichr library Sciplex Drug Perturbation Signatures 2025

Set type: genes differentially expressed after treatment with a drug or compound
Resource: https://jaspar.elixir.no/

Up-regulated or higher (499):
LYN, HMBOX1, ANK3, SFMBT2, ALG8, EXOSC10, TFRC, ATRN, RYBP, HBZ, EPB41L2, MYO9B, DIAPH1, HUWE1, SERTAD2, WDR44, TRA2A, PICALM, SRGN, MARK3, SETD5, NDC1, THRB, LIN9, MYO9A,
DMD, HSPA9, IGBP1, FTL, CLNS1A, ZEB2, SF3B1, MTUS1, TGFBR1, TIMP1, CHORDC1, HOOK2, ADAM17, FARS2, PIP4K2A, TTC3, TMEM217, CPSF4, CSPP1, FRYL, RAP1A, HADHB, EGF, POLR1D, CCSER2,
SMARCB1, RPS6KA5, OSBPL9, CARNMT1, MTDH, RFX2, EIF3A, NUP153, USP12, LTAP1, PTK2B, HIF1A, PRR14L, MARK4, AK3, GDF15, PHIP, MAP2K5, KDM6A, TMED5, FHIT, KIF13B, RNF111, WDTC1, LGR4,
BICD1, SSBP2, RUNX1, MYH10, GGA1, CAMKMT, HP1BP3, H2AZ1, GBE1, IGF2BP3, GRSF1, RNF10, ZFR, DYM, TMEM120B, PPFIA1, BCAT1, SOAT1, FNDC3B, SOX6, ZNF346, BID, SP3, ITGA5, ARL15,
SIPA1L3, SLC16A1, IARS1, PSMC2, SPRED2, CAND1, PPP1R12A, WDFY2, ZC3H18, CMIP, RAI1, VCL, GATAD2A, FOXJ3, RMDN3, ZFAND3, NUCKS1, NALF1, TCEA1, AGO2, INTS10, TCF25, CCDC12, NUFIP2, OLA1,
GALNT5, PRKX, PLD3, ZNF638, FBXO11, PHTF2, TP53BP1, GMNN, DHX57, STRN3, PCF11, LPIN1, PRKCA, OGT, TMEM164, SORBS1, GALNT12, USO1, DCAKD, BPTF, SCAPER, CALN1, JARID2, GREB1, PUM1,
MARCHF7, TOP1, MFGE8, STK40, UBE2H, YWHAZ, TRPS1, RTTN, HIPK3, ZBTB43, CAPZA1, SPTBN1, WWC2, NT5C2, NUP98, JOSD2, RAB6A, KCMF1, ZMYM2, LRBA, PDS5A, LSM7, HOMER2, LIMK2, DRAM1,
GTF2I, AHI1, PXDN, RBFOX2, ARID3A, ABHD3, SLC38A2, RICTOR, NCOA6, PSMA3, SLA2, MAML2, FLNB, RPS6KA3, MED12, FAT1, GAB2, NSD2, CNOT1, GPC5, MED13, UPF2, PPP6C, CNKSR3, STK24,
ABHD18, AP3M1, STIL, EIF2AK2, PAFAH1B2, ELL2, EEF2K, IWS1, ARID1A, PSMB7, AGAP1, GORASP2, ERBIN, DOT1L, UBR2, CBL, OXSR1, VPS26C, NAV1, SP100, EIF3K, ACADVL, FGF13, NFATC2, ZNF367,
KRT18, STRN, CLEC16A, DIDO1, SLAIN2, ZBTB38, SNX1, TCFL5, CFDP1, ASH1L, PRDX1, SCN9A, PDAP1, GCNT2, MAP4, HSDL2, WDR45B, FDFT1, KIF1B, SRRM1, MACROD2, NMT1, KAT6B, ACD, SRPK1,
LIN54, TCF20, CLIP2, MIA2, CDC14A, TAPT1, CNTNAP2, MSI2, CPOX, STAT3, PPP4R3A, STK17B, MRTFA, ELP4, CMSS1, TUBGCP2, PRKD2, EZR, GRB10, SMARCC2, FAM193B, ETV6, CTCF, PPP1R12B, GNPDA1,
PCMTD1, DDB1, MAPKAPK2, GFPT1, CFAP70, COPS3, MCU, R3HDM1, RCC1, SMC6, MCPH1, TMEM65, NFATC2IP, PCDHB16, UBXN7, TP63, ANKRD27, MICU1, SUMF1, PTPRS, EZH2, RYR1, TSPAN5, RAB8B, ECE1,
RAI14, ZDHHC14, SMAD3, TMT1A, ATXN3, ATP6V0A1, STAU1, RBM15, BIRC6, ANKRD17, DOCK11, RPS6KC1, SELENOI, TLK1, LDLRAD3, HNRNPH1, FNBP1, VPS13B, PRKCI, YWHAQ, ST8SIA6, TNFRSF1B, SPIRE1, ST3GAL2, SYNGAP1,
RUFY2, TET2, PRKCB, SOS2, GALNTL6, NCOA3, TENM1, POT1, CRADD, KANSL1, BTG3, MIDEAS, INPP4B, SRSF4, RAB27A, GLYR1, SPPL2A, CUX1, KSR1, SLC6A8, AIG1, VMP1, UGGT2, RPL8, G3BP1,
HERC1, ATL2, PTCD3, STX5, UBE2K, ALDH1A2, TAMM41, ANKRD12, ZZZ3, SNX9, HNRNPA1, METTL16, BANP, MAP4K3, CHST11, CDC42EP4, NEMF, NLK, RLF, HERC4, IGF2R, CBFB, MACF1, WDR43, RIOK3,
SIK3, PAFAH1B1, TAF3, USP3, UBAP2, PPP3CC, HADHA, TMCO1, AGPAT3, PCSK6, CHD9, DST, ABCC4, NPC1, ASAP1, ARHGAP18, ARMC8, YWHAE, PRMT2, PPP1R9B, HDAC4, AARS1, CTBP2, RPL27, SLC25A13,
TMEM117, BAZ2B, ANKS1A, PIK3CB, MYH9, TAGLN2, AFF1, ATP5F1B, ARHGAP6, AGO3, ATP5F1A, CCDC91, RAB10, SLC17A5, ALS2, MARCHF3, GNB1, TRIM33, PHACTR4, CHPT1, KCNQ5, PRDX5, SLC5A3, ELMOD3, ANO6,
RBBP6, NSUN4, PARD3B, NIPBL, ZFYVE9, TUBD1, GOLGA1, SEPTIN9, USP20, CUL3, ABHD5, ZFC3H1, DHX36, USP36, BCAS3, PDLIM5, HDAC5, NPEPPS, CLASP1, TNRC6B, LATS1, KAZN, STRBP, MED13L, CHML,
ROCK2, SIPA1L1, RAPGEF1, ISG20L2, PPP3CA, MYO19, POM121, RAB31, MCM10, GPCPD1, DENR, TGFB1, MBD4, RERE, FNIP2, MBTD1, ERN1, ARPP19, DENND1A, ADAMTSL4, HBE1, RORA, NEK9, GPATCH8, PHF20L1,
PPM1E, SERPINE1, RAD23B, ABL1, PLEC, GGNBP2, XRN1, FGD6, ZCCHC7, CTTN, COG5, GALNT10, SQSTM1, USP34, PCMT1, NCALD, SSR2, SPATS2, ARID5B, PPP6R3, LEPROT, SNX25, BMP2K, MAN1A1

Down-regulated or lower (497):
ABL2, ACACA, ACBD3, ACBD6, ACO2, ACSL3, ACSM3, ACSS2, ACTN4, ACTR2, ACTR3B, ADAMTS14, ADAMTS3, ADCY7, ADD3, ADGRV1, ADNP, AFF4, AGFG1, ALMS1, ANO10, ANP32B, AP2S1, APOE, ARB2A,
ARHGAP21, ARHGAP24, ARHGAP35, ARHGEF2, ARHGEF6, ARID1B, ARIH1, ATAD2B, ATG10, ATG7, ATXN7L1, BCL2L1, BMPR1A, BOD1L1, BRWD1, BSG, BTBD7, BTRC, BUB1, BUB1B, CALU, CAPRIN1, CARS1, CASS4, CBX5,
CCAR1, CCDC93, CCT5, CD164, CD2AP, CDK12, CENPE, CENPF, CENPP, CEP135, CEP170, CEP20, CEP290, CEP295, CEP350, CERS6, CHCHD3, CHLSN, CKAP5, CLASP2, CLIC1, CLIC4, CLN6, CLSPN, CLTC,
CNOT10, CNOT4, COP1, COPS2, CORO1B, CORO2A, COX19, COX4I1, COX8A, COXFA4, CPED1, CR1L, CREBBP, CSNK2A2, CUL5, DCAF7, DDOST, DDX56, DEAF1, DEPDC1B, DHCR24, DIAPH3, DIS3, DLG1, DLGAP3,
DNAH14, DNAJC1, DNAJC2, DNAJC6, DNM2, DROSHA, DSTYK, DTNBP1, DYRK1A, ECPAS, EHBP1, EIF2B3, EIF2S3, EIF3I, EIF5B, ELF2, ELOF1, ELOVL6, EMC3, EML4, ENO1, ENOSF1, ENPP3, EPB41, EPRS1,
ERMAP, EVL, EXOC4, EXOC5, EXOSC7, FAF1, FAM13A, FAM168B, FAM178B, FAM193A, FASN, FBXL13, FBXO17, FBXO42, FBXW7, FCHO2, FCHSD2, FDPS, FER, FLNA, FNBP4, FOXK1, FOXN2, FUS, FXR1,
GABPB2, GABRG3, GAPDH, GFOD1, GLB1, GMPS, GOLGA4, GOT2, GPHN, GTF2F2, HBG1, HCFC1, HDAC8, HDGF, HELZ, HMGA1, HMGB1, HMGCS1, HMGXB4, HNRNPD, HNRNPR, HNRNPU, HSP90AA1, HSP90AB1, HSP90B1,
HSPG2, IGF1R, IGF2BP1, IMMP2L, INSIG1, IPO7, IPO9, ITFG2, JAK1, JAK2, JMJD1C, KCTD20, KDM4C, KDM5A, KIDINS220, KIF14, KIF15, KIF2A, KLHDC10, KMT2C, KMT2E, KNL1, KNTC1, KPNA1, KRT8,
KYAT3, LAMP2, LAPTM5, LARP4B, LARS2, LCLAT1, LCOR, LDHA, LDHB, LDLR, LETM1, LIMS1, LOC112694756, LRIF1, LRIG1, LRP12, LRP8, LRRC8B, LTN1, LUZP1, MACC1, MAD1L1, MAGT1, MAP3K4, MAP3K7,
MAP4K4, MAPK1, MAST4, MBD5, MCFD2, MDK, METTL15, MFSD11, MIS18BP1, MLXIP, MMAB, MMP12, MORC3, MRPL13, MRPL42, MRTO4, MSH3, MTCL1, MTO1, MUSK, N4BP2, NAA50, NACA, NASP, NCAPD2,
NCAPD3, NCAPG, NCKAP1, NCOA2, NCOA4, NDFIP1, NFIA, NIPSNAP2, NLN, NMU, NOL9, NRDC, NSD1, NSMAF, NUCB1, NUP210, NUP214, NUP93, OCIAD1, OGA, OIP5, P4HA1, P4HB, PA2G4, PABPC1,
PARD3, PARVB, PCCA, PCDH9, PCM1, PDIA3, PDIA6, PDXDC1, PFKFB3, PHKB, PIAS1, PIEZO1, PIK3CA, PITPNA, PKM, PKN3, PKP4, PLCB1, PLCL1, PLEKHB2, PLIN3, PMM2, POLA1, POLE, POLR1A,
POLR1B, POLR2A, POLR2B, POLR3B, POTEF, POU2F1, PPIB, PPIG, PPP1CA, PPP2R5C, PREPL, PRKAR2B, PRNP, PRPF40A, PRR11, PRRC2A, PRRC2B, PSME4, PTBP3, PTGFRN, PTPN12, PTPRA, PWWP2A, RAB28, RAB3GAP2,
RACK1, RAD51B, RANBP1, RARS2, RBL1, RBM3, RBMX, RC3H1, RC3H2, REPS1, REST, REV3L, RFWD3, RHD, RHOH, RHOT1, RIOK1, RNASE3, RNF168, RPL15, RPL28, RPL7, RPL7L1, RPLP0, RPLP1,
RPLP2, RPN2, RPS12, RPS2, RPS21, RPS29, RPS5, RPS8, RRAS2, RSRC1, RTN3, SAFB, SAMSN1, SAP130, SCARB1, SCLT1, SEC23A, SEC31A, SELENOF, SERBP1, SERF2, SERINC3, SERP1, SETD2, SF3A3,
SFTPA2, SGMS1, SHTN1, SLC1A5, SLC25A1, SLC25A23, SLC25A37, SLC2A3, SLC38A6, SLC39A11, SLC39A6, SLC6A6, SLMAP, SLTM, SMARCA4, SMC4, SMG1, SMG6, SMG7, SON, SOX5, SPATA17, SPG11, SPIDR, SPPL3,
SRBD1, SREBF2, SRP72, SRPK2, SRRM2, SRSF10, SSR3, ST3GAL3, STARD4, STIP1, STON2, STRIP2, STT3B, TACC3, TAF1, TAFA2, TANC2, TAOK1, TAOK3, TBC1D23, TBL1X, TCF12, TCF7L2, TET3, TFDP2,
THADA, THEM4, THOC2, TLN1, TMEM41B, TMEM87A, TNFAIP8, TNIK, TNRC6A, TOMM70, TOP2A, TOX4, TPM3, TPM4, TPR, TPX2, TRAPPC8, TRIM24, TRIM27, TRIM28, TRIM56, TRPC4AP, TRRAP, TSPAN14, TTC28,
TTC7B, TTI1, TUBB, TUBB4B, TUBGCP3, TXNIP, TYK2, UBE2D2, UBE3A, UBE3D, UBE4B, UBN2, UBR1, UBR4, UGP2, UQCRH, USP25, UTP20, VCP, VIM, VPS13A, VPS35, VPS39, VPS72, VRK1,
WAPL, WDPCP, WDR27, WDR48, WDR70, WT1, XIAP, XPO1, XPO4, YES1, YIF1B, YIPF2, YME1L1, YWHAB, ZBTB20, ZFPM2, ZKSCAN1, ZNF124, ZNF627, ZNF789, ZRANB2, ZSCAN5A
